Set: MGS1198 Murine age2to3mo heart ERRalpha NR3B1 KO v WT GSE7196
Species: Mus musculus
Database: Enrichr library SysMyo Muscle Gene Sets
Study: GSE7196
Set type: genes differentially expressed in disease samples or models against controls
Resource: http://sys-myo.rhcloud.com/

Down-regulated or lower (135):
Fbp2, Kifc3, Lipt1, Emc9, Parp3, Gpam, Lmod3, Acsl1, Lipt2, Eci2, Ankrd50, Grm1, Tmem150a, Gga2, Efnb3, Slc25a42, Tmem86a, Dgat2, Nudt7, Gmnn, Fitm1, Gsto1, Slc41a1, Mvb12a, Stom,
Pla2g4e, Dysf, Eno3, Lrtm1, Ralgapa2, Prkab1, Acaa2, Sema3b, Agtr1a, P2ry1, Myot, Tesc, Paqr9, Aldh9a1, Slc25a34, Mov10l1, Fitm2, Hjv, Prmt1, Sh2d4a, Cenpa, Timm13, Rap1gap2, Esrra, Hspb6,
Pacsin2, Coq5, Slc22a23, Tmem38a, Scn4b, Ndufaf3, Coq10a, Entpd5, Pim3, Dync1li1, Cidea, Gstk1, Lpcat3, Cpt2, Fbxo32, Fblim1, Erbb3, Art1, Mief2, Acadvl, Slc22a5, Acot1, Mybpc3, Mcur1, Ccn5,
Pxmp2, Ptprn, Acox1, Dhx32, Gm43672, Naprt, Ethe1, Hadha, Hspb7, Sh3rf2, Plbd1, Creg1, Slc25a20, Arsi, Bche, Adk, Decr1, Ccnh, Homer2, Focad, Alkbh7, Sgca, Gp6, 9430038I01Rik, C1qbp,
Atp1a2, Pex11a, Saraf, Coq7, Angptl4, Sgo2a, Nudt9, Akap1, Smpd2, Prxl2b, Hsdl2, Tcta, Gsta4, Srpk3, Slc12a7, Map3k4, Ric8b, Itgb1bp2, Cep43, Ctf1, Cutc, Mrpl14, Pkia, Rpl3l, Immp2l,
Pithd1, Pfkfb1, Tcap, Hrc, Ipo13, 2310040G24Rik, Plin5, Mme, Asb18, Zfp827
